Organism: Homo sapiens
Source: KEA3, kinase perturbations GEO library
Content: genes that change after a single kinase is perturbed (GEO study)

Genes (290):
RPS20 CDK2AP1 PAPSS1 ALDOA SEPTIN2 TMEM59 FNDC3B GLRX EEF2 H4C3 COPB1 CD53 VAPA VPS26A TUBA1B ATP5MG DBI RPL13AP6 IFI30 RPS27 MORF4L2 DECR1 EID1 RAC2 TMBIM4
LAPTM5 SEC11A SNX10 PRKCB KPNA2 PFN1 RPL17 PSMB4 CMTM6 ASRGL1 GNB1 VIM ANXA2 TPT1 TOP2A CRYBG1 LBR PTEN RPL41 CD14 ACTB HMGN2 SRP9 CORO1A FTL
NUSAP1 DAZAP2 SMC4 POLR2G PTP4A2 CYB5R3 H2AZ2 RAD51AP1 MYL12B DOCK2 CCL2 RPS16 MORF4L1 EVI2B S100A8 RPL27AP6 LST1 ARL8B EEF1A1 CDK1 PCNA RPS17 S100A4 RPS8 ANXA1
ACTR2 MSRB1 ZWINT PTX3 ALDH9A1 IMPA1 METTL9 PSMB9 MNDA PRKAR1A RNF139 SAMHD1 CLTC SMC3 PSAP CAP1 SHCBP1 CCR1 SNRPG RPL22 NCAPD2 RPA3 PRC1 PFDN5 GABARAP
IL10RB DPYSL2 SLC25A3 CES1 LGALS3 RPL18A PTTG1IP RPL18 NPTN RPL15 CAB39 FCGR1BP HIF1A ATP6V0D1 UBE2S ENY2 USP1 DCK CD48 BCL2A1 RPS3AP5 CALM2 NDUFA3 TYMS TXNIP
SASH3 LMO2 NDUFA2 TRMT5 AP1S2 DYNLT1 IPCEF1 CLIC1 GMFG PRR11 MTCH1 HLA-C LITAF HSD17B10 ITGB2 IQGAP1 TKT ACTR3 ICAM3 COTL1 CCND3 RPS23 CREB3L2 SLC36A1 SETP4
GNPAT RAD21 CHI3L1 ALOX5AP UBQLN2 PMAIP1 RAB31 RACGAP1 NBPF11 RPS28P4 SAT1 SDCBP ANP32B TUBA1A PCBP1 FUCA1 GNAI2 CTSA AIF1 LGALS1 RPS14P3 RNF11 GNG10 GALNT7 SAMSN1
ATP6AP2 PTTG1 QSOX1 RPLP1 FGR RTN4 ATP6AP1 GNG5 RPL6 ARF4 PBK COX8A PTPN6 MYL6 MDH1 PCLAF NFKBIA IGF2R RASSF2 TUBA4A KIF11 RPS6 RPL36A GMFB RPS15A
TGOLN2 S100P EEF1G PRCP CD63 HEXB ASPM BASP1 RPL5 S100A6 TM9SF2 HSBP1 EIF1B RAB11FIP1 B2M HMGB2 SET UBC SLC38A2 SNHG32 S100A9 TOPBP1 UBE2C CSTA RRM2
THEMIS2 FTH1P5 CMPK1 TYROBP ID2 RRAGD C2CD5 NDUFB1 SH3BGRL3 DEK RPL31 ARL6IP1 RAC1 ANXA5 SNX3 GRB2 SH3BGRL SMC1B RPS19 RPS2 ARL6IP5 PTPRC PGD MSMO1 ITM2B
PNRC2 NQO2 CD164 COX7A2L DYNLRB1 TMEM14B CTNNB1 COX17 KCTD12 ATP6V1B2 FCER1G FAU PRAME CDIPT HLA-E ARPC3 RAB5IF CRLF3 ARPC5 VBP1 HLA-B ACTG1 RPS18 FTH1 ATP6V1A
MFSD1 LOC100129361 RPN2 LOC728672 BNIP3L YWHAQ HLA-A VOPP1 HPR INSIG1 HP CEBPB ATP6V0C IDH1 WDR26

Set: GSK3A KD HUMAN GSE35200 SAMPLE 2705
